Organism: Homo sapiens
Source: Enrichr library LINCS L1000 Chem Pert
Set type: genes differentially expressed after treatment with a drug or compound
Resource: https://clue.io/

Up-regulated or higher (62):
ADIRF, ALCAM, ALDH6A1, ALDH7A1, ALDOA, ANXA1, APOLD1, C2CD2, CAV1, CAV2, CBLB, CCL4, CCNB1IP1, CD9, CEACAM6, COCH, CYP4B1, EGR2, EPS8, ETS2, ETV1, ETV5, FBXL12, FOXN3, FXYD3,
GAS1, GPRC5A, GREM1, GSPT2, GSTP1, GULP1, HBEGF, HLA-DPA1, ID4, IGF1R, IMPDH2, KLK11, LGALS3BP, MAFF, MAGED1, ME2, MSLN, MUC16, MX2, NPIPB3, PFKL, PLEC, RELB, RNASE1, SCGB1A1,
SCNN1A, SDC4, SNHG32, STK38L, TCEAL9, TFDP2, TNNC1, TP53, TRDV3, TSPYL5, USP11, WDTC1

Down-regulated or lower (35):
- ABCG2 (ATP binding cassette subfamily G member 2 (JR blood group))
- RRAS2 (RAS related 2)
- IGHM (immunoglobulin heavy constant mu)
- SLC35F2 (solute carrier family 35 member F2)
- CD36 (CD36 molecule (CD36 blood group))
- IGLJ3 (immunoglobulin lambda joining 3)
- SPON1 (spondin 1)
- TFRC (transferrin receptor)
- S100A7 (S100 calcium binding protein A7)
- IGKC (immunoglobulin kappa constant)
- MAP7 (microtubule associated protein 7)
- CCDC86 (coiled-coil domain containing 86)
- S100A8 (S100 calcium binding protein A8)
- CCR2 (C-C motif chemokine receptor 2)
- EEF1A2 (eukaryotic translation elongation factor 1 alpha 2)
- TENT5C (terminal nucleotidyltransferase 5C)
- IFITM2 (interferon induced transmembrane protein 2)
- EPHA3 (EPH receptor A3)
- RPS6KA1 (ribosomal protein S6 kinase A1)
- STMN2 (stathmin 2)
- KCTD12 (potassium channel tetramerization domain containing 12)
- PXDN (peroxidasin)
- HOXA5 (homeobox A5)
- CA2 (carbonic anhydrase 2)
- PDZK1IP1 (PDZK1 interacting protein 1)
- GCLM (glutamate-cysteine ligase modifier subunit)
- CTSZ (cathepsin Z)
- CHST15 (carbohydrate sulfotransferase 15)
- NFE2 (nuclear factor, erythroid 2)
- NIT1 (nitrilase 1)
- ARHGDIB (Rho GDP dissociation inhibitor beta)
- BST2 (bone marrow stromal cell antigen 2)
- SLC5A6 (solute carrier family 5 member 6)
- TLE1 (TLE family member 1, transcriptional corepressor)
- LEF1 (lymphoid enhancer binding factor 1)

Gene set: LJP008 A375 24H-GSK-1059615-0.37
